Organism: Homo sapiens
Source: Enrichr library HDSigDB Human 2021
Set type: gene signatures collected for Huntington's disease research
Resource: https://www.hdinhd.org/

Genes (125):
LYPD1, GBX2, DPPA2, JSRP1, CTAGE15, RREB1, PIK3R5, NLRP12, FAM90A2P, IL13, FAM90A13, FAM90A27P, FAM90A16, HROB, FAM90A15, GCGR, M1AP, GRAPL, TMPRSS3, FAM90A19, SLAMF7, CTAGE1, FGA, EPS8L3, CTAGE8,
CDKN2B, MPIG6B, GRAP, P4HA3, PRAP1, SLC6A11, NDST4, PGS1, FAM90A7, LYZL1, CTAGE9, ALKAL2, FAM90A18, CST7, FAM90A23, SPDYE4, FAM90A26, GATA3, KRT77, TSKS, CTAGE6, LRRC2, CABP7, OXTR, USH2A,
PHOX2B, TFF2, TRIM31, MS4A10, TNFRSF11B, KLF17, SCML4, PTK6, ZNF408, CCDC42, FAM90A20, FAM90A5, FAM90A10, WNT8A, ARHGAP6, TAS1R3, SI, DDX4, UPK3B, FAM90A24, PDE6C, OR4S2, OR9Q1, FBXW8, OR10G3,
CDKN2A, FAM90A17, CALR3, SDR16C6P, SLC18A1, P2RY10, SLC5A5, ZCCHC13, TAC4, BNC2, FST, TRIM15, FAM90A14, RHOXF1, EN2, FAM90A12, FAM90A8, FAM90A1, OR51E1, FAM90A22, NAALADL1, FMR1NB, ANO9, FCER1A, EGF,
CCL1, SLC10A1, MRGPRE, OR5A1, LYZL2, FAM90A9, MEOX1, PNMA5, DDC, PPM1F, APOBR, SARDH, TNP1, FOXA2, MIA2, MYH8, KCP, ZNF319, MSTN, OR1I1, TLR6, TAS1R1, EVC, GLRA1, CTAGE4

Gene list: Markers Of Amygdaloid Transition Zone In Amygdala PMID22996553
Study: PMID:22996553
